Gene set: CPC006 RKO 6H-BRD-K92980438-160.0
Species: Homo sapiens
Database: Enrichr library LINCS L1000 Chem Pert
Set type: genes differentially expressed after treatment with a drug or compound
Resource: https://clue.io/

Up-regulated or higher (85):
- IFNA14 (interferon alpha 14)
- IL17RC (interleukin 17 receptor C)
- UBE2A (ubiquitin conjugating enzyme E2 A)
- ATP6V0A1 (ATPase H+ transporting V0 subunit a1)
- APBA1 (amyloid beta precursor protein binding family A member 1)
- KCNJ12 (potassium inwardly rectifying channel subfamily J member 12)
- GNA15 (G protein subunit alpha 15)
- TMED10 (transmembrane p24 trafficking protein 10)
- ZSCAN32 (zinc finger and SCAN domain containing 32)
- ZNF821 (zinc finger protein 821)
- INVS (inversin)
- UBR7 (ubiquitin protein ligase E3 component n-recognin 7)
- IGHMBP2 (immunoglobulin mu DNA binding protein 2)
- CRAT (carnitine O-acetyltransferase)
- HAVCR1 (hepatitis A virus cellular receptor 1)
- COCH (cochlin)
- QKI (QKI, KH domain containing RNA binding)
- MBD3 (methyl-CpG binding domain protein 3)
- PAX8 (paired box 8)
- H2BC8 (H2B clustered histone 8)
- CAPRIN1 (cell cycle associated protein 1)
- TBC1D1 (TBC1 domain family member 1)
- TAX1BP3 (Tax1 binding protein 3)
- TBX10 (T-box transcription factor 10)
- DMWD (DM1 locus, WD repeat containing)
- BIN3-IT1 (BIN3 intronic transcript 1)
- SIGLEC8 (sialic acid binding Ig like lectin 8)
- DTX2 (deltex E3 ubiquitin ligase 2)
- NASP (nuclear autoantigenic sperm protein)
- PYGL (glycogen phosphorylase L)
- PLIN3 (perilipin 3)
- HUS1 (HUS1 checkpoint clamp component)
- ATXN10 (ataxin 10)
- ATP2A3 (ATPase sarcoplasmic/endoplasmic reticulum Ca2+ transporting 3)
- COPS7B (COP9 signalosome subunit 7B)
- HUNK (hormonally up-regulated Neu-associated kinase)
- LOC100508797
- DTNA (dystrobrevin alpha)
- INPP5D (inositol polyphosphate-5-phosphatase D)
- CXCR4 (C-X-C motif chemokine receptor 4)
- SPICE1 (spindle and centriole associated protein 1)
- ITCH (itchy E3 ubiquitin protein ligase)
- RELB (RELB proto-oncogene, NF-kB subunit)
- CLCNKB (chloride voltage-gated channel Kb)
- SLC14A2 (solute carrier family 14 member 2)
- HTR5A (5-hydroxytryptamine receptor 5A)
- ACAA2 (acetyl-CoA acyltransferase 2)
- NQO2 (N-ribosyldihydronicotinamide:quinone dehydrogenase 2)
- HLTF (helicase like transcription factor)
- SYNRG (synergin gamma)
- NPR1 (natriuretic peptide receptor 1)
- MRPL15 (mitochondrial ribosomal protein L15)
- KRT31 (keratin 31)
- NOX4 (NADPH oxidase 4)
- P2RY14 (purinergic receptor P2Y14)
- NPRL3 (NPR3 like, GATOR1 complex subunit)
- RNF34 (ring finger protein 34)
- AKTIP (AKT interacting protein)
- XK (X-linked Kx blood group antigen, Kell and VPS13A binding protein)
- IFNW1 (interferon omega 1)
- UBOX5 (U-box domain containing 5)
- CPNE6 (copine 6)
- NRF1 (nuclear respiratory factor 1)
- ALDOB (aldolase, fructose-bisphosphate B)
- ULK2 (unc-51 like autophagy activating kinase 2)
- IDS (iduronate 2-sulfatase)
- NRXN2 (neurexin 2)
- PPP1R14B (protein phosphatase 1 regulatory inhibitor subunit 14B)
- POU4F2 (POU class 4 homeobox 2)
- ATXN1 (ataxin 1)
- LRP3 (LDL receptor related protein 3)
- DIMT1 (DIM1 rRNA methyltransferase and ribosome maturation factor)
- ITIH3 (inter-alpha-trypsin inhibitor heavy chain 3)
- AKAP13 (A-kinase anchoring protein 13)
- PEBP1 (phosphatidylethanolamine binding protein 1)
- RTN3 (reticulon 3)
- IQSEC3 (IQ motif and Sec7 domain ArfGEF 3)
- KDM4A (lysine demethylase 4A)
- TJAP1 (tight junction associated protein 1)
- PSMD10 (proteasome 26S subunit, non-ATPase 10)
- IL16 (interleukin 16)
- KCNK15 (potassium two pore domain channel subfamily K member 15)
- CPOX (coproporphyrinogen oxidase)
- PTK2B (protein tyrosine kinase 2 beta)
- CD164 (CD164 molecule)

Down-regulated or lower (50):
- ADI1 (acireductone dioxygenase 1)
- AP3S2 (adaptor related protein complex 3 subunit sigma 2)
- APOC4 (apolipoprotein C4)
- ARF5 (ARF GTPase 5)
- ARHGAP25 (Rho GTPase activating protein 25)
- ASCC3 (activating signal cointegrator 1 complex subunit 3)
- ASGR2 (asialoglycoprotein receptor 2)
- ASRGL1 (asparaginase and isoaspartyl peptidase 1)
- ATXN7L1 (ataxin 7 like 1)
- BCKDK (branched chain keto acid dehydrogenase kinase)
- BCL7A (BAF chromatin remodeling complex subunit BCL7A)
- BIRC5 (baculoviral IAP repeat containing 5)
- CCL18 (C-C motif chemokine ligand 18)
- CDC45 (cell division cycle 45)
- CDKN1A (cyclin dependent kinase inhibitor 1A)
- CEBPE (CCAAT enhancer binding protein epsilon)
- CEP83 (centrosomal protein 83)
- CIB2 (calcium and integrin binding family member 2)
- CNTNAP1 (contactin associated protein 1)
- COL8A1 (collagen type VIII alpha 1 chain)
- CPLANE1 (ciliogenesis and planar polarity effector complex subunit 1)
- CYP1A1 (cytochrome P450 family 1 subfamily A member 1)
- DHRS2 (dehydrogenase/reductase 2)
- DHRS9 (dehydrogenase/reductase 9)
- DNAH3 (dynein axonemal heavy chain 3)
- DNAJB4 (DnaJ heat shock protein family (Hsp40) member B4)
- DNAJC4 (DnaJ heat shock protein family (Hsp40) member C4)
- DRD3 (dopamine receptor D3)
- DSG2 (desmoglein 2)
- FOXJ3 (forkhead box J3)
- GOLPH3L (golgi phosphoprotein 3 like)
- GRID2 (glutamate ionotropic receptor delta type subunit 2)
- HSD17B11 (hydroxysteroid 17-beta dehydrogenase 11)
- HTRA1 (HtrA serine peptidase 1)
- IGFBP1 (insulin like growth factor binding protein 1)
- ILRUN (inflammation and lipid regulator with UBA-like and NBR1-like domains)
- KDELR2 (KDEL endoplasmic reticulum protein retention receptor 2)
- MMP1 (matrix metallopeptidase 1)
- NMT1 (N-myristoyltransferase 1)
- NOP14-AS1 (NOP14 antisense RNA 1)
- PLA2G4A (phospholipase A2 group IVA)
- PSMC6 (proteasome 26S subunit, ATPase 6)
- PUM2 (pumilio RNA binding family member 2)
- PVRIG (PVR related immunoglobulin domain containing)
- RAB3A (RAB3A, member RAS oncogene family)
- REX1BD (required for excision 1-B domain containing)
- SLC27A3 (solute carrier family 27 member 3)
- TRAPPC13 (trafficking protein particle complex subunit 13)
- ZNF586 (zinc finger protein 586)
- ZNF79 (zinc finger protein 79)
